LEP
Homo sapiens, Harmonizome dataset LINCS L1000 CMAP CRISPR Knockout Consensus Signatures

leptin. This gene encodes a protein that is secreted by white adipocytes, and which plays a major role in the regulation of body weight. This protein, which acts through the leptin receptor, functions as part of a signaling pathway that can inhibit food intake and/or regulate energy expenditure to maintain constancy of the adipose mass. This protein also has several endocrine functions, and is involved in the regulation of immune and inflammatory responses, hematopoiesis, angiogenesis and wound healing. Mutations in this gene and/or its regulatory regions cause severe obesity, and morbid obesity with hypogonadism. This gene has also been linked to type 2 diabetes mellitus development. [provided by RefSeq, Jul 2008] (NCBI Entrez Gene Database, 3952)

Link: https://ncbi.nlm.nih.gov/gene/3952
Set type: gene perturbation
Association: gene-gene associations by differential expression of gene A following perturbation of gene B
Measurement: gene expression by L1000 assay

Increased expression (250):
PRDX2, AKR7A2, RPS4Y1, ZDHHC6, RPA3, AKR7A3, CDCA4, RPS5, IMPA2, LYZ, CXCL14, SELENOP, OLFM4, DCXR, SERPINF1, VCAM1, LTF, POLE2, BIRC5, IDH2, TMEM38B, CCNA2, CHEK2, MOXD1, TMEM158,
DLGAP5, SPTSSA, SIVA1, SLC37A4, SEC23A, THAP12, DCK, MAD2L1, PLA2G2A, CLCA1, LRRC17, TMEM14B, CPVL, HADHA, TMT1A, PAFAH1B3, NDUFB6, ALDOA, SUB1, SKIC8, CDC20, PPA2, ATF1, DACH1, RBM3,
CRYL1, SLIT2, HOPX, INSIG1, CAPZB, SLC6A8, RAPSN, ANP32E, PTTG1, CDK1, ASF1A, ECI2, ALDH1A2, PLN, IFITM3, NUSAP1, TFPI, TRMT5, HMGB2, FAM162A, NHS, CDKN3, THYN1, TSPAN6, RNASEH2A,
RMI1, PSMD10, GNG10, CXCL12, LOXL1, LSM2, ANPEP, MAT2B, ITGB3BP, SPINK4, ELOVL6, CALD1, NRGN, PRMT1, SFRP1, RUVBL1, HMGB3, FXYD6, F2R, SELENOF, RCN2, MOCS2, COPS4, CDH3, AP2S1,
GINS1, FBXO5, ARID4A, TP53, FRZB, CRLF1, MYBL2, CD2, COMMD10, ASF1B, GEMIN2, AK4, CDC42EP4, B3GNT1, GAMT, COMMD8, FPGS, SLC25A11, VRK1, NMU, DUT, HMGN4, CHKB, DNASE1L3, PPP2R3C,
EIF1AY, MSMO1, IFITM2, PIMREG, IGFBP2, CCNF, PRDX4, SSX2IP, AKAP7, KLHDC3, DHCR7, SRP9, PPP3CB, LTBP1, NSL1, ACTL6A, GLO1, PPP2R5C, TXNDC9, PTGIS, TMX1, GSTA4, GMDS, PRRX1, PDLIM3,
POLR2L, CA9, FOXG1, PAICS, HPRT1, LIG1, ASH2L, PRKD3, KDM5D, STMN1, AURKB, NHERF1, ZBTB18, DPM3, DYNLT1, KIF15, ADH1B, OIP5, PLPP3, TFDP1, TMEM106C, H1-0, NR2F1, FCGBP, TPGS2,
MDFIC, CNN3, PPP1CB, TIMP3, CILP, PLSCR4, ENO2, DCPH1, NEK2, FAM3C, UBE2N, TMED7, GLRX5, PSRC1, BNIP3, ENPP2, TMEM165, GSTO1, RSBN1, NIPSNAP2, KDELR2, GSTT1, RAD23B, NETO2, NUDT21,
HPF1, YEATS4, OGFOD3, EVL, FST, AMD1, PRDX3, SREBF1, ACADM, TMEM14A, ELP5, DEPDC1, UQCRC1, PCP4, GINS2, PSMB3, ADH5, HS2ST1, IQGAP2, UNG, DEK, PRIM1, EAPP, PLEKHF2, LRRC40,
NPM3, MARCKSL1, IGF1, TIA1, TGFBR2, PDE2A, TRAPPC2L, MIS12, MGP, CD300A, CNOT8, SNRPG, COQ2, ACSL5, NREP, SELENBP1, LRBA, MT3, SPC25, FXYD1, FABP7, HMBS, ADISSP, SLC2A4RG, CDCA3

Decreased expression (249):
HSPA1A, XIC, GPRC5A, CDKN1A, SSBP2, MAGEA3, HMOX1, ANXA1, ZMAT3, IFI27, MVP, MX1, TM4SF1, SCGB2A1, RBM34, DNAJB2, MYOF, APOD, HSPB8, AKR1C2, ATF3, CRYAB, SIK1, SLC1A1, RELB,
BTG1, AMIGO2, S100P, IRS2, MGLL, KRT7, SYNGR3, ZDHHC11, SLPI, CYP4B1, S100A11, H2BC5, GABARAPL1, SCGB2A2, LMCD1, MAGEA12, BCAS1, TUFT1, DEFB1, MAP1LC3B, NEAT1, SLC12A2, PRAME, IER5, PLAAT3,
KLK10, TGFA, SERPINB2, IRF7, ZBED2, BCL3, INPP4B, KLK11, DNAJC2, DOCK9, RBMS1, RND3, KCNJ16, NEFH, GDF15, FLRT3, SPOCK1, ASS1, CEACAM6, CUX1, GADD45A, PCDH9, SLC7A11, H2AC6, CXCL8,
DNAJC6, EIF6, BHLHE41, ASNS, PPP1R15A, AKR1C1, FHL2, CD55, PRSS23, RABEP2, LIMK2, CST1, GUSBP3, BIK, TIPARP, ISG15, GAREM1, MT1X, TFPI2, TRIB3, PMAIP1, NRCAM, TRIP6, VLDLR, OXTR,
TNFAIP3, KYNU, PKD1P1, PLXNB2, NPIPB3, NNMT, GAB2, TNFRSF21, TNFRSF10B, NEU1, KRT14, LAMC2, MMP7, PMEPA1, ATF4, MUC16, NOTCH2NLA, MAGEA1, LBH, LAMP1, IGF1R, FN1, SLC2A6, KRT23, DDX3X,
ZFP36, PHIP, MYC, ELMO1, YPEL5, IL1B, SERINC5, CAV2, PLCB4, COBL, SPR, FNDC3B, OGA, KLHL24, ABHD4, DEPTOR, ZNF394, SLC7A5, SLC18A1, NOP56, YBX3, ANKRD11, STK38, LCN2, NKX2-2,
RHBDF1, FOLR1, TM9SF3, IGF2R, OSBPL2, AKAP8, INAVA, MFAP3L, PTHLH, MAPK8IP3, PRSS21, RTCA, CCND3, OPN3, NPIPA1, MBNL2, IFI6, SSX1, PERP, TENT5A, SLC38A1, ALDH5A1, TRIM22, HSPH1, EGR1,
AMOTL2, KLK6, VAMP1, BTG2, SP100, CXCL5, OFD1, RRAGC, JUP, HLA-DQA1, NT5C2, ITGAV, SLC31A2, GALNT7, TAP1, EPS8L2, OPTN, HSPA6, DHRS2, COL7A1, CD9, SLC7A7, GALNT2, USP9X, CRIP1,
AFF1, TGFBI, IL6, FOXO1, COL11A1, CEBPB, MKNK2, ABCC1, MCM2, KRT18, SPAG9, MYRF, TAF1D, TFAP2C, TNFSF10, H2BC12, AQP3, CFB, ARHGEF7, RAPGEF2, LOC105375355, ZKSCAN1, INA, BMP7, AUTS2,
TMEM87A, PIEZO1, TPBG, CADM1, IFI44L, OAS1, ADAM10, OAS3, NPAS2, PARP12, GARS1, WWC1, HSPA5, CFD, LARP6, SMAD3, DTX4, RRAD, SIRPA, AKAP9, KANK1, SCGB1D2, LEF1, SGK1
